Gene list: Flutamide-197 mg/kg in Corn Oil-Rat-Kidney-1d
Species: Rattus norvegicus
Database: Enrichr library DrugMatrix
Set type: genes differentially expressed in rat or human cells and tissues after a compound
Resource: https://ntp.niehs.nih.gov/drugmatrix/

Up-regulated or higher (342):
Hspa8, Glb1, Manf, Ifngr1, Bex3, Hrg, Rbm39, Clec4a3, Arfgef1, Ndufv2, Mrps5, Fth1, Bsg, Pah, Plaat3, Ghdc, Acads, Atp5f1a, Dstn, Arl4a, Baat, Dnmt1, Hnrnpf, Spp2, Ndufb11,
Hsd17b10, Sephs2, Nat8f3, Enpep, Ctsl, Anxa1, Hand1, Retsat, Chst10, Wdr1, Ca3, Commd6, Ibsp, Ssna1, Hexa, Sec23b, Mtss1, Npc2, Nnt, Rai14, Fkbp5, Herpud1, Mterf4, Grpel1, Upb1,
Scnm1, Psmb7, Ldha, Gnb1, Sptbn1, Nxt1, Uggt1, Dhtkd1, Tmem176a, Dpp7, Anxa5, Anapc2, C1h11orf58, Auh, Ca2, Alad, Nme2, Higd2a, Cltrn, Gstt3, Amacr, Tacr1, Vps25, Col6a3, Chd8,
Selenop, Slc7a9, Nlgn2, Arf5, Dazap1, Edf1, Cyp4a8, Etnk1, Polr3e, Cox7b, Map3k12, Crmp1, Calb1, Ptcd3, Tnfsf12, Sult1e1, Ephx1, Mtarc1, Banf1, Acy1, Apoc1, Zwint, Rtl8a, Gstm1, Gsta3, Gdf15,
Adora1, Atp5mf, C1qc, Aifm1, Lrp2, Cxcl12, Agxt2, Slc22a12, LOC120101643, Kdelr2, Ndufa3, Nubp1, Tmem150a, Agpat1, Lrpap1, Psme4, Tmem252, Ctsh, Mgp, Chd1l, G0s2, RGD1561181, Ipmk, Telo2, Slc25a3,
Ddc, Gstp1, Cltc, Tns1, Samd9, Smc3, Thnsl2, Ppp1cc, Ndufs2, Swi5, Eif3h, Tpt1, Apoo, Pcsk7, Mrpl9, Inmt, Slc25a45, Tpd52l2, Fmo1, Ndufb8, Ankrd46, Smad5, Mpst, Selenof, Tmem205,
Popdc2, Spag9, Ivns1abp, Hipk1, Plpp6, Clcnka, Cfl1, Tyrobp, Gnmt, Man1b1, Ier2, Pccb, Rhcg, Suclg1, Igfbp3, Cd63, Sparc, Btg3, Naxe, Selenbp1, Fh, Usp2, Cfap36, Rpl39, Ntmt1,
Nprl2, Vim, Nipsnap1, Gstt1, Pld2, Puf60, Bmi1, Mat2b, Btbd2, Ren, Lrpprc, Slc3a1, Mrfap1, Fhl1, Ephx2, Exosc4, Sat2, Chtopl1, Fastkd2, Sft2d1, Rnaset2, Slpi, Pecr, Rps5, Alb,
Spp1, Trak1, Macrod1, Hnrnpk, Sar1b, Cwc27, Mgst1, Hadhb, Rbck1, Cand1, Cmbl, Nptxr, Furin, Glod5, Gda, Ndufb10, Unc5a, Nr1h4, C1qa, Eif4a1, Rbis, Kmt2b, Nherf1, Prdx1, Hspa5,
Acsm2, Sert1, Rpl29, Taldo1, Ggh, Ntaq1, Rbm8a, Tsc22d1, Ndfip1, Trappc6a, Grhpr, Cryab, Tmbim6, Dao, Tmem51, Rps19, Rb1, Tmem14c, Cuta, Il33, Lsm5, Slc25a4, Khdc4, Smim8, Mgat4b,
Psma2, S100a1, Clybl, Alg1, Slc27a2, Fbp1, Mpc1, Hmga2, Tle5, Rps3a, Acss2, Cyp2e1, Tollip, Cdkn2c, Adora3, Ndufb5, Cox5a, Cav1, Araf, Cp, Lyz2, Pck1, Rrp1, Nedd4, Idi1,
Crym, Emc3, Hp1bp3, Eps8, Ces1c, Col4a5, Dynll1, Uap1l1, RGD1565889, Slc22a7, Rab3ip, Tst, Spats2l, LOC690109, Nudt4, Slain2, Id1, Akt1, Ppp1r21, Hpn, Jade1, Myh9, Gclm, Sdhb, Arpc1a,
Rpl32, Lypla2, Snn, Ubald1, Atp5mc2, Pbld1, Rps6, Rps10, Pabir1, Acyp1, Fbxw5, Fahd2a, Cnpy3, Anp32a, Gpx3, Sod1, Cdc42, Ap2m1, Mtarc2, Tmed9, Sertad1, Samm50, Fbln5, Ndel1, Zfp469,
Tnc, Gldc, Prodh2, Slc6a18, Palm2akap2, Etfb, Ybx1, Mif, Cdk5, Dcxr, Cubn, Apoe, Lamp1, Rps17, Btf3, Slc35b2

Down-regulated or lower (258):
Psat1, Me1, Abca2, Babam2, Klk1b3, Bach1, Sostdc1, Arf4, Uqcc2, Xylb, Eef1b2, Cndp1, Hdac6, Hbs1l, Vps29, Tmem50a, Umod, Btbd1, Mlycd, Osbpl9, Pyroxd2, Ptpa, Zfp746, Eif2s1, Tsen15,
Elovl1, Pttg1ip, Gatm, Tmlhe, Kti12, Naxd, Atp6v0e2, RGD1564906, Ankmy2, Rps11, Sc5d, Pum2, Alas2, Rpsa, Fn3k, Rpl10a, Ywhah, Ybx3, Anapc5, Pkig, Rreb1, Bckdk, Hao2, Odc1, Rbp1,
Tspan3, Maf1, Rnf10, Cox19, Rdh16, Bri3, Sdcbp, Fxyd2, Pnp, Hsbp1, LOC103690178, Tmem126a, Tmed10, Thap3, Tmem183a, Srsf5, Cela1, Rab5if, Dram2, Trim28, Sult1c2a, Tmed2, Usp47, B3GNT1, Slco1a1,
Snrnp27, Acadl, Fibp, Zfx, Itm2c, Eps8l2, Khk, Ubl3, Atp6v0b, Mrps7, Cox14, Itgb1, Adamtsl4, Cdo1, Defb1, Ahcy, C18h18orf32, Slc25a10, Igsf11, Tmem147, Bzw1, Kgd4, Bnip3l, Rab29, Mtch2,
Slc2a5, S100a16, Gbe1, Pdia3, Sod2, Acsl4, Ddit4l, Adi1, Sap18, Farsb, Ccng1, Kank1, Cisd1, Gamt, Cnn3, Akr1a1, Arl1, Rps20, Cyb5a, Laptm4b, Egf, Cd74, Calml4, Snw1, Trappc2,
Sec24b, Tceal9, Comt, Cryz, Anpep, Csrp1, Tnpo3, Usp5, Rpl6, Tsen34, Flna, Ssr2, Ndufa10l1, Atp5f1c, Sumo3, Ccl6, Cib1, Ermp1, Canx, Glul, Rbbp6, Mrpl15, Zc3h15-ps3, Mrpl53, Scoc,
Dnajc9, Uso1, Bmal1, Sub1, Atp5po, Clp1, Abhd14b, Psph, Atp5mc1, Sesn1, Hacd2, Stt3b, Ndufa5, Tceal8, Sec11a, Rnf5, Micos10, Bckdhb, Guk1, Gsta2, Pfdn5, Shmt2, Vdac3, Cxxc5, Atp5mc3,
Nit1, Tcp1, Ak3, Hoga1, Atrnl1, Zfand6, S100a4, Plekhb2, Hadh, Tff3, Haao, Lage3, Nudt16l1, Psma5, Pacc1, Psma6, Cops9, Ndrg1, Tagln, Tfrc, Slc29a3, Folr1, Ldhal1, Sypl1, Pts,
Cdv3l1, Cycs, Bkgd, Mrpl16, Uqcrc2, Pmp22, Mrps33, Nrep, Nr2f2, Thada, Lactb2, Pgap6, Tmem256, Txn1, Aadat, Immt, Cul3, C13h1orf116, Prph, Slc7a12, Dusp7, Dus1l, Pfdn1, Slc19a1, Echs1,
Ccn2, Pgk1, Fam120a, Epcam, Dio1, Slc22a2, Sdhd, Oxa1l, Fads1, Amfr, Cpq, Tent4b, Msrb1, Mrps30, Gucy1b2, Acta2, Pdcd6ip, Taf4, Cstb, Tubb4b, Ppargc1a, Marchf6, Eef1e1, Rpl10, Cmpk1,
Krt7, Acaa2, Txnip, Atp5f1d, Baz1b, Rpl23, Ddx6, Ugdh
